SETBP1
Homo sapiens, Harmonizome dataset LINCS L1000 CMAP CRISPR Knockout Consensus Signatures

SET binding protein 1. This gene encodes a protein which contains a several motifs including a ski homology region and a SET-binding region in addition to three nuclear localization signals. The encoded protein has been shown to bind the SET nuclear oncogene which is involved in DNA replication. Mutations in this gene are associated with Schinzel-Giedion midface retraction syndrome. Multiple transcript variants encoding different isoforms have been found for this gene. [provided by RefSeq, Aug 2011] (NCBI Entrez Gene Database, 26040)

Link: https://ncbi.nlm.nih.gov/gene/26040
Set type: gene perturbation
Association: gene-gene associations by differential expression of gene A following perturbation of gene B
Measurement: gene expression by L1000 assay

Increased expression (249):
CEBPA, FGFR1, BEX1, USP7, SERPINB9, EGLN3, BGN, HAL, HILPDA, POLG2, PTK2, CD93, NID1, TUBB2B, MFAP2, BST2, FBP1, LANCL1, JAM3, LGALS13, TFF3, CLU, ADGRG2, TADA2A, STEAP3,
FSTL1, HPGD, CPS1, L1TD1, GPX2, HEATR1, RGS5, PODXL, CYP2B6, KRT1, ABLIM1, CGA, AKR7A2, HMGB3, SPINK1, ST6GAL1, PLS3, CISH, NR2F6, PGAM1, ADIRF, FGFR3, RHOB, GOLGA8H, GCH1,
GIMAP4, NQO2, ID1, CRIP1, DDHD2, LGALS3BP, AFF1, TNS1, FABP1, C4BPA, DACH1, RARRES2, SCD, DAPK1, SYNE2, IMPA2, NSG1, LRP4, SLC30A1, PBX3, ENO1, PMEL, GPI, SNX11, KRT2,
PSMD4, RET, PSMD11, FNBP1, EPHB2, MDFIC, PPP2R1B, EPHX3, CEACAM5, SORD, IER2, SNX7, BHMT2, KAZN, BAG3, CXCL14, POU5F1P3, FASN, SEPTIN10, FBLN2, GAS2, FANCL, FXYD6, ARAP3, OLFM1,
CDK5RAP3, OCRL, MMP2, VCP, LY6D, FTO, LTA4H, POU5F1B, ASH2L, JARID2, LORICRIN, VDAC1, PUF60, RAB20, ANP32E, SFTPC, NEFH, ARHGEF40, CEACAM7, SIDT2, SMARCA1, ALDH1A2, MPDZ, BHMT, CDC42BPB,
CBX1, DDB2, COL18A1, SCRIB, RAMP3, NANOG, ANXA5, HSD17B4, LAMP5, DPYSL3, VKORC1, SPR, GLDC, ZDHHC6, ACKR3, ARHGEF10, PWP1, HELLS, SYNPO, CRYBG1, PIPOX, PBX1, NTS, GPM6B, SYBU,
GPATCH8, FGA, AHNAK2, ANXA6, C7, CX3CR1, PTGIS, CAV1, MATN2, NUDT4, PCSK5, AKR7A3, CD99, TMEM45A, TTC39A, GSTA4, NELL2, ZNF185, POLA1, COL14A1, LIG1, RUSC1, MAOB, PIR, CARHSP1,
PLEKHM1, CALCA, ACAA2, FAM193A, PTCH1, RXRA, LOXL2, KANK2, MTMR11, GYG2, SMCO4, SRSF1, VPS72, SMC1A, LUC7L3, CDCA4, JCHAIN, MECOM, MTUS1, MYH11, HNRNPA3, GPX1, ERLIN2, GARRE1, NSF,
NR1I2, IGF1R, CBR3, SULT1A1, SDC1, TYRP1, ACTA2, ANKS1A, UNG, LAPTM5, DDX5, SYNJ2, OPN3, ATG3, ALB, GRK5, CEP170, PAPSS2, HYAL1, MPHOSPH9, C9, ZNF532, LAMP1, SERPINB4, ALDH4A1,
CPT1A, EIF4EBP1, SPARC, GAB2, RAPGEF5, DHFR, TNS3, AEBP1, LARS1, ORM1, PCSK6, PHKA2, TMEM204, MB, CPOX, MPPED2, AGT, PDLIM1, FLNA, CRIP2, NSD2, CFH, STAT3, PTBP1

Decreased expression (248):
ARPP19, GNAS, LTF, MAP7, SLC38A1, TPD52L1, KRT19, LCN2, GALNT3, TFPI2, CHI3L1, GPNMB, CXCL8, PERP, TIMM22, AREG, CLDN7, NIBAN1, TNNT1, ADAMDEC1, CYP1B1, SAT1, ST14, CSTA, CA2,
SGK1, AMDHD2, CRYAB, IPO13, CDC42, KRT7, S100A9, ANXA3, SOX11, TMEM158, NUPR1, KLK5, MLF1, GABRP, PDE4DIP, ANXA1, PHYH, PCP4, POSTN, TNIK, FOXG1, FHL1, NXN, ATF3, BASP1,
PIK3CA, PRSS8, S100A8, MYBPC1, APOD, RAD23B, TSPYL5, AZGP1, DEPTOR, BTF3P11, CEACAM8, PEG10, PPP3CA, PENK, KRT14, SERPINB8, EPCAM, CXCL13, MSMB, KRT81, BAD, ASNS, GRIA2, GLOD4, OAT,
SERPINB2, IFRD2, MMP9, RARRES1, EHF, GADD45A, WT1, BMP7, VTCN1, TCL1A, H2AC8, GRB7, GALNT14, CKS2, GNG11, REG1A, FGF13, MYOT, SH3BGR, CLDN8, EMX2, ZNF91, SOSTDC1, PIK3R1, DNAJC6,
FTH1, KRT5, PRAME, MAP1LC3B, LYN, SLN, ADAMTS1, PDP1, KLHL24, RSL24D1, CAPN1, ZNF365, MARCHF6, H1-0, KRT6B, TNNC1, TNC, DENND1B, YPEL5, MFAP5, ACYP2, ARMCX1, CAMP, MYO5A, CD74,
EMP1, ACTN2, GOLT1B, ADAMTS5, KRT6A, NOP10, KLHL41, GFAP, MYL11, APOBEC3B, EMC7, MYL6B, IDI1, CCL18, IFIT1, PTS, NEU1, TFRC, GUCY1A1, ATP2A1, SMURF2, GYG1, ARPP21, STC2, MYL1,
CKM, APBA2, SLC2A5, MYH2, HMGA1, HTRA1, NPY, HBD, RND3, MAPK6, TGFA, IFITM3, ODC1, BLNK, SOD2, CLDN3, TIMM9, DEFA4, SCN3A, RBFOX1, S100A14, SST, DUSP2, PLPPR4, CXCL10,
MGAT4A, NFIL3, RC3H2, ANKRD36, SLC38A2, TSC22D1, FAM171A1, UBE2L6, DPM3, GCG, SECTM1, BANF1, MAPK1, MYL2, RALA, PLPPR1, NQO1, CYBRD1, SMARCA2, DNAJB9, KCTD12, PPM1H, SMPX, CHPT1, MMP8,
PLA2G7, SELENOT, TNNC2, TMEM126B, LDOC1, PDE8B, SLC44A4, IFRD1, STX8, MRPL40, CSRP3, GARS1, GPR88, PFDN5, CXCL11, PDGFC, CLDN4, FHIT, RNH1, ISG20, H1-2, KPNA4, TACSTD2, ESRP1, REXO2,
ZNF43, DEF8, DES, ITGB4, VPREB3, IDO1, FOXD1, SATB2, CD9, ATXN10, WTAP, ARHGAP15, H2BC5, CAMTA1, STEAP1, VAMP8, FCER1A, EFHC2, OAZ3, ACTA1, ZNF331, LSM3, SINHCAF
